BRD9-inhibitor HL60 GSE79284
Homo sapiens, Enrichr library RNA-Seq Disease Gene and Drug Signatures from GEO

Study: GSE79284
Set type: genes differentially expressed between conditions of a GEO RNA-seq study
Resource: http://www.ncbi.nlm.nih.gov/geo/

Up-regulated or higher (498):
ABHD2, ABR, AC010970, ACIN1, ACTB, ACTN4, ACTR2, ACTR3, ADCY7, ADNP, AGTPBP1, AKAP13, AKNA, ALOX5, ANKRD13D, ANPEP, ANTXR2, ANXA11, ANXA5, ANXA6, AP1S2, AP3D1, APAF1, APOBR, APP,
ARAP1, ARF3, ARHGAP26, ARHGAP30, ARHGAP35, ARHGAP45, ARHGAP9, ARHGDIB, ARHGEF1, ARID1A, ARID3A, ARL6IP1, ARPC1B, ARPC3, ARPC5, ARRB2, ASPM, ASXL1, ATAD2, ATG16L2, ATM, ATP11A, ATP2A3, ATP2B4, ATP6AP2,
ATP6V1B2, ATP8B4, B2M, B4GALT5, BAZ1B, BIN2, BIRC6, BMP2K, BOD1L1, BPTF, BRD2, C6orf62, CALM3, CAMKK2, CAP1, CAPG, CAPZA1, CAPZB, CARD9, CAT, CBL, CBX5, CBX6, CCDC88B, CCND3,
CCNI, CD164, CD4, CD47, CD68, CDC42SE1, CEBPB, CEBPE, CENPF, CFLAR, CHD3, CHI3L1, CHTOP, CIT, CLEC5A, CLIC1, CNN2, CORO1A, CPD, CPT1A, CREBBP, CSF3R, CTDSP2, CTSB, CTSD,
CTSZ, CXCR4, CYBB, CYLD, DAZAP1, DAZAP2, DDX17, DDX39B, DDX5, DDX6, DEK, DENND4B, DGKZ, DMXL2, DNAJC5, DNM1, DNM2, DOCK10, DOCK2, DOCK8, DOT1L, DYNC1H1, EFHD2, EHBP1L1, EHD1,
EIF4B, EIF4EBP2, EIF4G1, EMILIN2, EP300, EP400, EPB41L3, EPG5, FAM107B, FAM111A, FAM120A, FAM78A, FANCI, FBN2, FERMT3, FGR, FLNA, FLOT2, FMNL1, FNDC3B, FOXK1, FTH1, FURIN, FUT4, GALNT2,
GFI1, GIT2, GMIP, GNAI2, GNAQ, GNAS, GNB1, GOLGA3, GRK2, GRK3, GRK6, GRN, GSN, H2AZ2, H3-3A, HCFC1, HCK, HCLS1, HDAC4, HDLBP, HECTD1, HECTD4, HERC1, HERC2, HIPK1,
HIPK2, HIPK3, HMGB2, HMGN1, HNRNPA1, HNRNPA2B1, HNRNPA3, HNRNPF, HNRNPH1, HNRNPR, HNRNPU, HNRNPUL2, HP, HP1BP3, HSH2D, HSPA5, HTT, HUWE1, ICAM3, IFI30, IGF2R, IL17RA, IL6R, INPP5D, INPPL1,
IQGAP1, IRAK3, IRF2BP2, IRS2, ITGA6, ITGAL, ITGAM, ITGB2, IVNS1ABP, KCNAB2, KHSRP, KIDINS220, KIF21B, KIF5B, KLF13, KMT2A, KMT2B, KMT2C, KMT2D, KNL1, KNTC1, KPNB1, LAPTM5, LARP1, LASP1,
LAT2, LCP1, LDHB, LGALS1, LITAF, LPCAT2, LPL, LRP10, LRP3, LRPAP1, LSP1, LST1, LYST, MACF1, MAPK1, MAPK14, MAPKAPK2, MAPKAPK3, MAVS, MAZ, MBOAT7, MBP, MCEMP1, MCMBP, MDC1,
MED13L, MEGF9, METTL9, MFSD1, MGAT4A, MGAT4B, MKI67, MKNK2, MLLT1, MLLT6, MNDA, MRC2, MS4A3, MSL1, MSN, MSRB1, MT-CO1, MT-ND4L, MTMR3, MTRNR2L12, MYH9, MYL12A, MYL6, MYO1F, MYO1G,
MYO9B, N4BP2L2, NACA, NBEAL2, NCAPD2, NCF1, NCF1B, NCF1C, NCF4, NCKAP1L, NCOA4, NCOR2, NDST1, NECTIN1, NF1, NFAM1, NFE2, NIBAN1, NOTCH1, NPIPB3, NPIPB5, NSD1, NSD2, NUCKS1, NUDT3,
NUMA1, NUP210, NUP50, NUSAP1, OGFRL1, ORAI2, PADI4, PAK1, PCBP1, PCBP2, PCNX1, PDXK, PECAM1, PIK3CD, PITPNM1, PKN1, PLAC8, PLCB2, PLEC, PLP2, PLXNB2, POLE, PPP1R18, PPP1R9B, PRAM1,
PREX1, PRKAA1, PRKAR1A, PRKCA, PRKCB, PRKCD, PRR12, PRRC2A, PRRC2B, PSAP, PSD4, PSTPIP1, PTK2B, PTP4A2, PTPN12, PTPRC, PTPRJ, PUM2, QSOX1, RAB31, RAC2, RAD21, RALGAPA2, RANBP9, RAP1B,
RAPGEF1, RASSF2, RBPJ, RCC2, RCOR1, RFLNB, RNF213, RNF24, RNF44, ROCK1, RP11-206L10, RP11-231C14, RPL11, RPL17, RPL21, RPL22, RPL23, RPL26, RPL30, RPL31, RPL36A, RPL37, RPL37A, RPL4, RPL41,
RPL7, RPS15A, RPS2, RPS20, RPS24, RPS27, RPS27A, RPS29, RPS3A, RPS4X, RPS6, RPS6KA1, RPS6KA3, RTN4, RUNX1, RXRA, S100A11, S100A4, S100A8, S100A9, SBF1, SEC16A, SEC24D, SELPLG, SEMA6B,
SERPINA1, SESN3, SET, SETD1B, SETD2, SETD5, SF3B1, SFPQ, SH3BGRL3, SH3BP1, SH3BP2, SIPA1, SIRPA, SKI, SLC12A6, SLC12A9, SLC16A3, SLC38A1, SLC38A10, SLC44A1, SLC7A1, SMC1A, SMC4, SON, SORL1,
SP1, SPEN, SPI1, SPN, SPTAN1, SPTBN1, SRCAP, SREBF2, SRGN, SRRM2, SRSF4, STT3B, SUGP2, SUN2, SYK, TACC3, TAF15, TAOK1, TBC1D10B, TBL1XR1, TCIRG1, TENT5A, TET2, TET3, TGFB1,
TGFBR1, TGOLN2, THEMIS2, TKT, TLN1, TMBIM6, TMC8, TMEM170B, TMSB4X, TNFAIP2, TNK2, TNRC18, TOP2A, TOPBP1, TP53I11, TPCN1, TPM4, TPP1, TPT1, TRIP12, TRRAP, TSPAN14, TTYH3, TUBA4A, TYK2,
TYMS, UBR5, UGGT1, UNC13D, USP24, USP34, USP7, USP9X, VASP, VAT1, VCL, VSIR, WDFY3, WDR26, WNK1, WSB1, XPO1, XRCC5, XYLT1, YWHAB, YWHAZ, ZBTB7B, ZFP36L2

Down-regulated or lower (498):
ABCB10, ABCF1, ABCF2, ACLY, ACO2, ACTG1, ADISSP, ADRM1, AFF3, AFG3L2, AHCTF1, AHCY, AK2, ALDH18A1, ALDOA, ALG3, ALYREF, ANP32A, AP2M1, APEH, APEX1, ARHGDIA, ASS1, ATAD3A, ATF4,
ATF5, ATP1B3, ATP5F1A, ATP5F1B, ATP5F1D, ATP5MC3, ATP6V0C, AUP1, BAG1, BCAP31, BCAT1, BCCIP, BCL2, BLMH, BMS1, BOP1, BTAF1, BTF3, BZW1, BZW2, C1QBP, C8orf33, C9orf78, CAD, CALR,
CANX, CAPRIN1, CARM1, CBR1, CCDC124, CCDC86, CCR2, CCT2, CCT3, CCT4, CCT5, CCT6A, CCT7, CD74, CDCA7, CDK4, CDK6, CEBPA, CFL1, CHCHD2, CHCHD3, CLASP2, CNBP, CNOT12, COLGALT1,
COPS7B, COX5A, CS, CSNK2A1, CTPS1, CTSG, CYC1, CYCS, DAP, DAP3, DCUN1D5, DDB1, DDI2, DDOST, DDX1, DDX18, DDX21, DDX23, DDX24, DESI1, DHCR24, DHX30, DLAT, DLD, DNAJA1,
DNAJA3, DNAJC11, DPP7, EBNA1BP2, ECHS1, EEF1A1, EEF2, EFTUD2, EIF3B, EIF3C, EIF3CL, EIF3D, EIF3G, EIF3I, EIF3M, EIF4EBP1, EIF4G2, EIF4H, EIF5, EIF5A, EIF5B, ELAC2, ELANE, ENO1, EPRS1,
ERCC2, ERP29, ETS2, FABP5, FARSA, FASN, FBL, FDFT1, FKBP4, FLNB, FOS, FTL, G3BP1, GAL, GAPDH, GARS1, GART, GEMIN5, GFM1, GHITM, GLRX3, GLUL, GOLGA8N, GOT2, GPATCH4,
GPI, GPS1, GPT2, GPX1, GPX4, GRB2, GRPEL1, GSTP1, GTF2F1, GTF2H3, GTF3A, GUF1, GYPC, HACD3, HLA-B, HLA-C, HMGA1, HMGB1, HMGN2, HNRNPAB, HSP90AA1, HSP90AB1, HSP90B1, HSPA8, HSPA9,
HSPD1, HSPE1, HSPH1, IARS1, IDH3B, IFRD2, ILF2, IMP4, IMPDH2, IPO4, IPO5, IRAK1, IRF8, ISG20L2, ITGA4, ITGA5, JPT2, KARS1, KAT2A, KIAA0930, KTN1, LAMP5, LDHA, LETM1, LGALS9,
LONP1, LRPPRC, LRRC59, LRRC75A, LRRC8C, LYAR, LYPLA1, MAP4, MARS1, MAT2A, MATK, MDH2, MDN1, MEF2D, METTL26, MFNG, MIF, MLC1, MRPL12, MRPL3, MRPL37, MRPL4, MRPS2, MRPS34, MRTO4,
MS4A6A, MT-ATP6, MT-CO2, MT-CO3, MT-CYB, MT-ND1, MT-ND2, MT-ND3, MT-ND4, MT-ND5, MTCH2, MTDH, MTHFD2, MTND2P28, MTND4P12, MYBBP1A, MYC, MYDGF, MYO10, MYOF, NAA10, NAA50, NARS1, NAT10, NAXE,
NDUFV1, NIP7, NIPA2, NME1, NME1-NME2, NME2, NOB1, NOC2L, NOL6, NOLC1, NOP14, NOP16, NOP2, NOP56, NPM1, NPM3, NQO1, NRROS, NSUN2, NUCB2, NUCLEOLIN, NUDC, NUDT16L1, NUP160, NUTF2,
P2RY2, P4HB, PA2G4, PABPC1, PAICS, PARP1, PCNP, PCYT2, PDCD11, PDIA3, PDIA6, PEBP1, PES1, PFKM, PGAM5, PHB1, PHB2, PHGDH, PITHD1, PITRM1, PKM, PLEK, PLEKHB2, PLK1, PLPPR3,
PMPCA, PNP, PNPT1, PODXL2, POLD2, POLDIP2, POLE3, POLR1A, POLR1B, POLR2C, POLR2E, POLRMT, PPA1, PPIA, PPIAP22, PPIF, PPM1G, PRDX1, PREB, PRMT1, PRMT5, PRPF19, PRPF31, PRTN3, PSAT1,
PSMA1, PSMA2, PSMA3, PSMA5, PSMA6, PSMA7, PSMB2, PSMB4, PSMB7, PSMC4, PSMD11, PSMD2, PSMD3, PSMD8, PSME1, PSME2, PSME3, PSMF1, PTDSS1, PTGES3, PTMA, PTPN7, PUS7, PYURF, RAB5IF,
RAB7A, RACK1, RANBP1, RANGAP1, RASGRP2, RBM3, RBMX, RCC1, REXO4, RHOA, RP11-343C2, RP11-371A22, RPL10, RPL13, RPL14, RPL18, RPL18A, RPL19, RPL23A, RPL27A, RPL28, RPL35, RPL6, RPL7L1, RPL8,
RPL9P8, RPLP0, RPLP1, RPN1, RPS10, RPS11, RPS15, RPS17, RPS19, RPS26, RPS5, RPS9, RRP1, RRP1B, RRP7A, RRP9, RSL1D1, RUVBL1, RUVBL2, SACS, SCARB1, SCD, SDHA, SEL1L3, SERBP1,
SERPINB8, SFXN3, SGTA, SHMT2, SIGMAR1, SLC16A1, SLC17A9, SLC25A19, SLC25A32, SLC25A39, SLC25A5, SLC25A6, SLC2A1, SLC38A5, SLC39A14, SLC39A8, SLC43A3, SLC5A6, SLC7A5, SMAD3, SMARCC1, SNRNP25, SNRPB, SNRPC, SNU13,
SOD1, SORD, SRM, SSB, SSRP1, ST13, ST3GAL4, STIP1, STOML2, STRAP, STT3A, SUMO3, TAGLN2, TAP2, TASL, TBL3, TCOF1, TCP1, TFDP1, TFRC, THAP4, THOC3, TIFAB, TIMM13, TIMM50,
TMEM109, TMEM147, TNF, TNFRSF1A, TNPO1, TNS1, TOMM20, TOMM22, TOMM40, TOP1, TOP1MT, TPI1, TRAP1, TRIB1, TRIM28, TRIP6, TSR1, TTC7A, TTLL12, TUBA1B, TUBA1C, TUBB, TUBG1, TUFM, TXNL1,
TXNRD1, UBAP2L, UBE2M, UBE2S, UCP2, UHRF1, UQCRC1, UTP20, UTP4, VCP, VDAC1, VDAC2, VDAC3, WDR74, WDR77, XPO5, XPO6, XPOT, XRCC6, YARS1, YBX1, YWHAQ, ZEB2
